Organism: Homo sapiens
Source: Enrichr library L1000 Kinase and GPCR Perturbations
Set type: genes differentially expressed after knockdown, knockout, mutation or overexpression of the named gene
Resource: https://clue.io/

Up-regulated or higher (300):
A4GALT, ACTL8, AGER, AGGF1, AHDC1, AMELX, AOC4P, ARSF, ATG5, ATP11A, ATP1B1, B9D1, B9D2, BAIAP2, BAP1, BLCAP, BMP3, BMP7, BRD4, BRD7P3, BRF1, BRME1, BSDC1, C22orf31, C3orf36,
C8orf44, CACNG2, CARS2, CASP2, CASZ1, CBLB, CBX8, CCDC40, CCDC51, CCL22, CD36, CD58, CDH7, CDK20, CDK3, CDK5RAP3, CDKN2D, CEACAM3, CEMP1, CEND1, CEP131, CETN3, CHRNE, CNOT2, CNPY3,
CPNE1, CRYGC, CSNK1D, CSNK1E, CTNS, CYRIB, DCAF13, DCAF4, DDIT4, DDO, DDR1-DT, DDX49, DDX51, DNAJB12, DNAJB5, DNAJC6, DPYSL4, DRICH1, DYRK3, ECHDC2, EDN3, EFHC2, EFNA4, EIF1AY, EIF3E,
EPHA7, EPN2, EPS15L1, ERC2-IT1, EXOSC5, FAIM2, FAM182B, FAM204A, FARP2, FBXO46, FEZF2, FLJ11292, FLT4, FOXL1, FUT9, FUZ, GATB, GDF11, GDNF, GFRA1, GGPS1, GNAT1, GNAZ, GNL3LP1, GP1BB,
GPBP1L1, GRIK5, GRM8, GRN, GUCY1A2, HAGH, HAP1, HAUS2, HCN4, HES1, HMX1, HPS1, IBA57, ID2B, IDUA, IGHV5-78, IKZF1, IL15RA, IL7, ILF3, JAK3, JPH2, KCNG2, KCNK7, KCNQ3,
KCNQ4, KDM4A, KIAA0408, KIF3B, KIR2DS4, KPLCE, KSR1, LOC100130741, LOC100131532, LOC100131825, LOC100272216, LOC284244, LOC339290, LOC647070, LOC80054, LOC92249, LRRFIP1, MAFK, MAGOH, MAML3, MAP1A, MAP3K11, MAP3K3, MASP2, MBTD1,
MCF2L-AS1, MGRN1, MINK1, MKRN3, MMRN2, MPIG6B, MSH3, MTSS1, MYO1C, N4BP2L2-IT2, NACA4P, NCAPH2, NCLN, NOX3, NPC1L1, NQO1, NR3C2, NT5C, NT5M, OPRD1, OR2J2, OR6A2, PAX3, PCDHA10, PCDHB1,
PCGF1, PDCD6, PDX1, PGP, PHB2, PHF20L1, PKM, PLK2, PNPLA3, PNRC1, PPBPP2, PRDM9, PRKAA1, PRKN, PRKX, PRO2964, PRSS8, PSMD10, PTMS, PVT1, RAB17, RAB3GAP2, RAB6B, RABGGTB, RANBP3,
RAP1GAP, RAPGEFL1, RAX, RBP3, REPS1, RFX1, RPGR, RPL15, RPL18, RPL35A, RPL7, RPS16, RPS8, RRN3, RSL24D1, RUFY2, RUNDC3A, RUNX1T1, RXFP3, S100A5, SCIN, SCN11A, SCN7A, SCTR, SEC14L5,
SEH1L, SERINC3, SERPINA3, SERPINA7, SGSM3, SHMT2, SIGLEC7, SIGLEC8, SIPA1L1, SIX2, SIX5, SLC28A1, SLC38A7, SLC9A5, SNAI1, SNRNP200, SNX6, SP100, SPAG8, SPATA1, SPRED2, SQSTM1, SRD5A3, SSTR5, SULT1A2,
SYTL2, TACR1, TAF2, TAOK2, TAX1BP1, TBL1Y, TCP10L, TEDAR, THPO, TKT, TMEM164, TMEM53, TNFRSF10C, TNFSF12, TNPO2, TNPO3, TONSL, TOPBP1, TRBC2, TSC1, TSN, TTLL5, TTTY15, TUBA8, TUBGCP2,
TULP1, UBE2I, UBXN2B, USP27X, VANGL1, VEZT, VPREB3, VSX1, WASHC5, WDR25, WDR73, WHR1, WSCD2, XYLB, ZER1, ZNF12, ZNF160, ZNF204P, ZNF335, ZNF446, ZNF639, ZNF76, ZNF768, ZNF771, ZNF780B

Down-regulated or lower (300):
ABCD1, ABCF3, ACP2, ADCY10, AGO2, AMELY, ANP32E, APAF1, ARHGAP24, ARHGAP5, ASPM, ATP5IF1, AVL9, B3GAT1, BACE1, BAIAP2L2, BLZF1, BMP8A, BMPR1B, BORA, CABYR, CAMK4, CAMTA2, CAPN6, CCR5,
CCSER2, CDC25A, CDCA3, CDKN3, CENPM, CEP192, CER1, CERS2, CHD1L, CHEK2, CLDN15, CLEC1B, CLTA, COL9A3, COLEC10, COMT, COX10, COX5A, CPED1, CPSF6, CREB3, CREM, CSN1S1, CSTF1, CTNND2,
CTRC, CTRL, CUZD1, CYLC1, CYP2A7P1, CYP3A7, DBF4, DEFB126, DENND4B, DGUOK, DHDDS, DHODH, DHX15, DHX29, DHX30, DIAPH1, DLD, DMD, DONSON, DTWD1, DYNC2I1, EDAR, EDEM3, EEF1E1, EGR4,
EIF2B3, EIF2S2, ELK4, EMSY, EPB41L4A, ERAP1, ERP44, EXOSC2, F2RL3, FAM234B, FAM86C1P, FCGR2C, FEZ2, FOXL2, FRMD4B, FTSJ3, FZR1, GALT, GCN1, GJA8, GMFB, GMPPB, GNPDA1, GOLGA4, GP6,
GPATCH2, GPC5, GPN2, GPR107, GSPT2, GTF3C3, GUSB, GYPA, HAPLN1, HIRIP3, HS3ST3B1, HSPA8, HTRA2, IL17A, IL18RAP, INF2, ITGAE, KARS1, KIF18A, KIF20B, KIF2C, KIR3DX1, KLC1, KLF8, KMO,
KNG1, KRT83, LARP7, LATS1, LDAH, LDHB, LIG1, LIMS1, LOC100130331, LOC81691, LRCH4, LUZP4, MAGEA11, MAGEC2, MAK16, MAN1A2, MCF2L2, MCM2, MCM6, MCM9, MGAT4C, MLEC, MNAT1, MPL, MRPL40,
MRPS16, MRPS2, MS4A5, MYO19, MYT1L, NAA11, NEUROD6, NOTCH1, NPY4R, NR2C1, NRCAM, NUP88, NXT1, OAZ3, OPA3, OPRM1, OR2B6, OR2S2, OR2W1, OR52A1, OSBPL10, OSBPL11, OSGIN2, PCBD1, PCBP1,
PCDHGA8, PDE11A, PDE6G, PDS5B, PFKFB1, PHLPP2, PHTF2, PICALM, PKP4, PLA1A, PLA2G12A, PLEKHA2, PNLIP, PNLIPRP1, POU2F2, POU3F2, PPFIA1, PPP2R1B, PPP2R5A, PPY, PREB, PRR3, PSMB6, PTENP1, PTPN9,
PTPRJ, RAD51, RANBP1, RASA3, RCAN3, RFC2, RFWD3, RHBDD3, RINT1, RIOX1, RIPK2, RNF126P1, ROR1, RPL13A, RPL37, RPL39, RPL39L, RPL7A, RPL9, RPP14, RPS12, RPS15, RPS24, RPS29, RPS3,
RPS3A, RRH, RTCB, SAGE1, SAMSN1, SEC22A, SEC24D, SELP, SERINC5, SF3A1, SFRP1, SFRP5, SGCB, SH3BP2, SH3TC2, SH3YL1, SHOX2, SIK2, SIPA1L3, SIRPB1, SLC10A3, SLC13A2, SLC16A10, SLC20A2, SLC22A4,
SLC24A2, SLC25A11, SLC25A30, SLC29A1, SLC43A3, SLC4A8, SLC5A5, SLC5A6, SNAPC4, SNRPA1, SPAG7, SPINT3, SPOUT1, SPTLC2, SRD5A2, STX2, STX4, SURF2, SYCP2, TAS2R7, TEX13B, TFCP2, TIMM17A, TMEM120B, TMEM127,
TMEM168, TOP3A, TRAIP, TRIM14, TRIP11, TRPV1, TSC22D2, TSPAN32, TTLL4, UBA2, UBR7, ULK2, URB2, UTP18, VCPIP1, VN1R1, WDR4, YIPF4, ZBED5, ZFY, ZFYVE16, ZFYVE21, ZMYM6, ZNF506, ZW10

Gene list: GPR141 knockdown 96h PC3
